HOXC11
Homo sapiens, CM4AI KOLF21J CRISPRi Gene Perturbation Atlas, Harmonizome

Up-regulated genes (221):
ABCB4, ABCC9, ACP7, ACTL10, ADAP1, ADCY9, AGAP2, ALDH8A1, AMH, AMN, ANGPTL4, ANKRD36C, ARHGEF6, ARL5B, ARMC12, ART1, ATP1B1, ATP6V1G3, AXDND1, BFSP2, BMP4, BRINP3, BSX, C2orf78, C3orf80,
C6orf62, C9, CAPS, CASP4, CCDC87, CCDC9B, CCL17, CD200R1, CD274, CDH17, CERKL, CFAP276, CFAP65, CHRNA6, CHRND, CNTN6, COPA, COX8C, CRHR2, CTSF, CTXND1, CXCL9, CYP26B1, DARS2, DCLK3,
DDTL, DEPP1, DGKQ, DMRTB1, DNAH10, DOCK3, EIF2AK4, EIF4B, EIF4G1, ELF5, EMP1, ERP44, FAM229A, FBXO24, FKBPL, FMO3, FOLR1, GABRA6, GAGE1, GATA2, GBA3, GCDH, GDAP1L1, GDF6, GJC2,
GMFG, GNG4, GPR18, GPR68, GPR85, GUCY2F, H2BC1, H3C3, H4C14, HAPLN2, HCRTR1, HCRTR2, HDAC2, HECW2, HELLS, HES3, HIBCH, HLA-DPA1, HMOX2, HNF4A, HRH1, IER5L, IGFN1, IL12A, IL17F,
IL22RA1, IQCF1, ITGAM, IZUMO4, JAZF1, KCNJ5, KCNJ9, KHDC1L, KLF8, KLHL34, KLK7, LAMB4, LAMP5, LDHC, LGALS12, LGI3, LIPK, LRRD1, LY6G6C, MAB21L2, MAP6D1, MCHR1, MCTS1, MDFIC, MEIG1,
MINDY4B, MMP10, MTLN, MUC1, MUC20, MUCL3, MYH2, MYL10, NEUROD1, NYX, OPRK1, OR10G3, OR14A2, OR2H1, OR51B5, OR52N2, OR56B2, OXER1, PARP10, PARP3, PCDH1, PCDHGA3, PCDHGA4, PCDHGA9, PCDHGB1,
PECAM1, PFKFB4, PHF14, PIGO, PILRB, PITX2, PKD2L1, PLRG1, PNLIPRP1, POTEF, PPP1R3C, PRICKLE4, PRMT7, PRPH, PRRT4, PTGFR, QRFP, RANBP3L, RASA4, RASA4B, RGPD3, RNF170, RNF216, ROPN1L, RP1,
SACK1D, SBSN, SCIN, SCP2, SH3D19, SIM1, SLC22A24, SLC22A25, SLC35A4, SLC5A11, SLC6A1, SLC6A4, SOCS4, SPAAR, SPMAP2L, SPMIP7, SPOUT1, SST, STX8, TBATA, TBCC, TCEANC, TCIRG1, THOC6, TLDC2,
TMEM191B, TMEM40, TMEM86A, TMPRSS6, TNIP1, TRAPPC3L, UBN2, UTP4, VDAC3, VN1R1, WDR64, WNT16, WNT2, WNT4, YPEL4, YTHDC2, ZACN, ZC2HC1B, ZGRF1, ZNF662, ZNF813
